Set: Rimonabant_LS 180
Species: Homo sapiens
Database: Harmonizome dataset Tahoe Therapeutics Tahoe 100M Perturbation Atlas
Description: Rimonabant perturbation in LS 180 cell line (Tahoe Therapeutics)
Set type: drug perturbation
Association: gene-drug perturbation associations by differential expression of gene following drug perturbation
Measurement: gene expression by RNA-seq

Increased expression (100):
- FAT1 (FAT atypical cadherin 1)
- SLC12A2 (solute carrier family 12 member 2)
- LMO7 (LIM domain 7)
- CD55 (CD55 molecule (Cromer blood group))
- CEMIP (cell migration inducing hyaluronidase 1)
- SLC7A11 (solute carrier family 7 member 11)
- MUC13 (mucin 13, cell surface associated)
- GFPT1 (glutamine--fructose-6-phosphate transaminase 1)
- KDM7A (lysine demethylase 7A)
- MACF1 (microtubule actin crosslinking factor 1)
- NFAT5 (nuclear factor of activated T cells 5)
- GMDS (GDP-mannose 4,6-dehydratase)
- FOXO1 (forkhead box O1)
- TCF7L2 (transcription factor 7 like 2)
- SRRM2 (serine/arginine repetitive matrix 2)
- MYO5B (myosin VB)
- ABHD2 (abhydrolase domain containing 2, acylglycerol lipase)
- GAREM1 (GRB2 associated regulator of MAPK1 subtype 1)
- BTBD9 (BTB domain containing 9)
- EEF2 (eukaryotic translation elongation factor 2)
- RIGI (RNA sensor RIG-I)
- APP (amyloid beta precursor protein)
- PLEC (plectin)
- ATP2B1 (ATPase plasma membrane Ca2+ transporting 1)
- KLF3 (KLF transcription factor 3)
- MYO1E (myosin IE)
- ESRP1 (epithelial splicing regulatory protein 1)
- TNFRSF21 (TNF receptor superfamily member 21)
- UBE2H (ubiquitin conjugating enzyme E2 H)
- RNF145 (ring finger protein 145)
- TANC1 (tetratricopeptide repeat, ankyrin repeat and coiled-coil containing 1)
- TNRC18 (trinucleotide repeat containing 18)
- SLC7A1 (solute carrier family 7 member 1)
- USP6NL (USP6 N-terminal like)
- SOX9 (SRY-box transcription factor 9)
- CTBP2 (C-terminal binding protein 2)
- LGR4 (leucine rich repeat containing G protein-coupled receptor 4)
- TGFBR2 (transforming growth factor beta receptor 2)
- TNFRSF10B (TNF receptor superfamily member 10b)
- NKD1 (NKD inhibitor of Wnt signaling pathway 1)
- ABHD17C (abhydrolase domain containing 17C, depalmitoylase)
- NEBL (nebulette)
- CRIM1 (cysteine rich transmembrane BMP regulator 1)
- SNX9 (sorting nexin 9)
- MYH9 (myosin heavy chain 9)
- RPL3 (ribosomal protein L3)
- VEGFA (vascular endothelial growth factor A)
- TGFBR3 (transforming growth factor beta receptor 3)
- MED13 (mediator complex subunit 13)
- ZNRF3 (zinc and ring finger 3)
- TACC2 (transforming acidic coiled-coil containing protein 2)
- ZFAND3 (zinc finger AN1-type containing 3)
- PCCA (propionyl-CoA carboxylase subunit alpha)
- NEDD4L (NEDD4 like E3 ubiquitin protein ligase)
- HYOU1 (hypoxia up-regulated 1)
- CMIP (c-Maf inducing protein)
- AFF1 (ALF transcription elongation factor 1)
- ADGRV1 (adhesion G protein-coupled receptor V1)
- SDCBP2 (syndecan binding protein 2)
- RNF43 (ring finger protein 43)
- UBN2 (ubinuclein 2)
- HIVEP2 (HIVEP zinc finger 2)
- ARHGEF12 (Rho guanine nucleotide exchange factor 12)
- BCAS3 (BCAS3 microtubule associated cell migration factor)
- KANK1 (KN motif and ankyrin repeat domains 1)
- ANKRD11 (ankyrin repeat domain 11)
- ABCC3 (ATP binding cassette subfamily C member 3)
- GAK (cyclin G associated kinase)
- LGR5 (leucine rich repeat containing G protein-coupled receptor 5)
- ARHGEF10L (Rho guanine nucleotide exchange factor 10 like)
- CDH17 (cadherin 17)
- ANKRD17 (ankyrin repeat domain 17)
- CTNND1 (catenin delta 1)
- ARHGAP26 (Rho GTPase activating protein 26)
- SHB (SH2 domain containing adaptor protein B)
- TLN1 (talin 1)
- CUX1 (cut like homeobox 1)
- AFDN (afadin, adherens junction formation factor)
- UNC13B (unc-13 homolog B)
- SEL1L3 (SEL1L family member 3)
- PDZD8 (PDZ domain containing 8)
- SMCHD1 (structural maintenance of chromosomes flexible hinge domain containing 1)
- HDLBP (high density lipoprotein binding protein)
- PLS1 (plastin 1)
- SIPA1L1 (signal induced proliferation associated 1 like 1)
- ACADVL (acyl-CoA dehydrogenase very long chain)
- FNDC3A (fibronectin type III domain containing 3A)
- EPB41 (erythrocyte membrane protein band 4.1)
- AKAP13 (A-kinase anchoring protein 13)
- SEPTIN9 (septin 9)
- PIP5K1B (phosphatidylinositol-4-phosphate 5-kinase type 1 beta)
- ARHGAP42 (Rho GTPase activating protein 42)
- SSH2 (slingshot protein phosphatase 2)
- CLIP2 (CAP-Gly domain containing linker protein 2)
- ONECUT3 (one cut homeobox 3)
- ABR (ABR activator of RhoGEF and GTPase)
- JMY (junction mediating and regulatory protein, p53 cofactor)
- ETS2 (ETS proto-oncogene 2, transcription factor)
- CALR (calreticulin)
- CD44 (CD44 molecule (IN blood group))

Decreased expression (100):
NPSR1, TMSB10, GAPDH, PTMA, HSP90AA1, RPS6, HSPD1, TPT1, NALF1, VCL, RPS8, RPL35A, ANXA2, KRT18, RPLP1, GREB1L, RPL9, RPL37A, RPL23, GBE1, ASPH, ATP1B1, PHLDA1, MUC6, FHIT,
RPL11, SLC35F3, PGK1, POTEF, MAML2, RPS19, RPL34, RPS24, ENO1, LDHA, RPS12, ACTG1, RPLP0, KRT19, FTL, RPLP2, LAMA4, RPS27A, PRELID2, MUC5AC, SBF2, EPCAM, RPL12, RPS23, S100A6,
PTPRB, HSP90AB1, RPL31, HMGA1, RPL26, GRIN2B, MGAT5, DENND1A, RPL36, FAM13A, RPL7A, DIAPH3, SERPINB1, RPS13, IER3, FTH1, AGR2, S100A10, PKM, TAS2R14, NAP1L1, PNISR, CALB1, CALM1, RAD51B,
RPL7, S100P, YBX1, IMMP2L, SLCO1B3-SLCO1B7, EXOC4, RPS25, RPS3, RPL5, RPS21, PITPNC1, F3, LRRFIP1, RPS11, PHLDB2, LOC112694756, RPL27A, MT2A, PDE4D, TFF3, PFN1, RPS14, RNF217, PERP, THSD4
